Gene list: CPC006 HA1E 6H-tamoxifen citrate-28.39
Species: Homo sapiens
Database: Enrichr library LINCS L1000 Chem Pert
Set type: genes differentially expressed after treatment with a drug or compound
Resource: https://clue.io/

Up-regulated or higher (20):
CALY, ETAA1, PTK2B, SMYD3, TRIB3, WASHC3, ADH5, PLCE1, ZNF329, ATP2B2, ACTL7A, CEP76, CPD, FLJ42627, LIMCH1, KATNA1, ABCC6, EPHX2, EAPP, KCNMA1

Down-regulated or lower (26):
ADSS2, ANKRA2, ARID5B, ATP7A, BCL7A, BEX4, C11orf71, CACNG4, CACNG5, CADM4, CCDC59, CEP135, COL18A1, CYP2A7, DKC1, DNAJC1, EIF2D, EXO5, FBLN1, FGA, GAA, HADHA, IKBKE, ILK, NOP14-AS1,
PRCP
